MGS79 Rat gastrocnemius tail suspension v untreated PMID 14715702
Rattus norvegicus, Enrichr library SysMyo Muscle Gene Sets

Study: PMID:14715702
Set type: genes differentially expressed in disease samples or models against controls
Resource: http://sys-myo.rhcloud.com/

Up-regulated or higher (21):
Adrb2, Bmal1, Ccn1, Cd24, Ctnnd1, Ddit3, Gstm1, Mgp, Nudt16, P3h4, Phf14, Plscr1, Prkar2b, Anapc15, RGD1559600, Gprin3, Septin5, Slc2a4, Sostdc1, Vamp4, Vta1
